Organism: Homo sapiens
Source: Enrichr library L1000 Kinase and GPCR Perturbations
Set type: genes differentially expressed after knockdown, knockout, mutation or overexpression of the named gene
Resource: https://clue.io/

Up-regulated or higher (300):
A4GNT, AAAS, AAK1, ACO2, ACSS3, ADAM15, AGBL3, AHCYL1, ALDH1L1, ALG13, ANKRD13C-DT, ANKRD2, ANKRD6, APBB3, APOA1, ARHGEF15, ARMH3, ATP2B3, ATP5F1D, ATP5PB, ATP5PF, ATP6V0D1, ATP6V1F, BAG3, BBC3,
BCL2L10, BICRA, BSN, C2CD3, CACNA2D1, CAMTA2, CAPN10, CARF, CASR, CBX8, CCDC198, CCNE2, CCNL1, CD300A, CD52, CD68, CDH3, CEBPB, CHRND, CMTR1, CNOT4, COL4A4, COX6A2, CPLANE2, CRACDL,
CRELD1, CRYBG2, CRYBG3, CUEDC1, CYBC1, DCHS2, DCXR, DDIT3, DDN, DDO, DGKQ, DHDDS, DHX8, DIS3, DLGAP4, DNM2, DOCK6, DOP1A, DYRK1A, DYRK1B, E2F2, ECSIT, ELL, EMX1, ENGASE,
ERGIC3, ETNPPL, EXOC1, EXOSC5, FAM76A, FAS, FBXL18, FBXO46, FCGR1A, FDXR, FERRY3, FLJ20712, FMO4, FNDC3A, FOXH1, FOXI1, FOXJ1, FOXL1, FOXN1, FOXO1, FTH1P5, GBA1LP, GBX1, GCM1, GGA2,
GKN1, GNB5, GNG7, GPATCH2, GPS1, GPSM3, GPX5, GREB1, GTPBP1, GUCY2F, GUK1, H3-4, HCG4, HDAC3, HMGXB3, HPS1, HPS6, HRAS, HSD3B1, HSPBAP1, HTR5A, ICE1, IFI30, IFNB1, IFRD1,
IL22, INTS3, IST1, JAG2, JPH2, KATNB1, KATNIP, KCNA10, KCNJ4, KIF25, KIF3B, KIF5B, KIR2DL2, KLHDC10, KRT19P2, LAGE3, LCAT, LCN1, LEP, LFNG, LMAN2, LOC100130741, LOC100131510, LTA, MACIR,
MAPK4, MARCHF1, MAS1, ME3, MEF2D, MLST8, MMP15, MRM3, MTRF1, MUC6, MYL12A, MYO15A, MZF1, N4BP1, NBR2, NDOR1, NEU2, NEURL1, NEUROD6, NIPBL, NOP53, NOX3, NPHP4, NPY4R, NT5M,
NUP155, OBP2A, OPRD1, OR12D2, OR3A2, OSBP, PAX4, PCDHA2, PDE1C, PDE7B, PDPK1, PI4K2A, PIK3R2, PLCG2, PLEKHH3, PMFBP1, POLDIP3, POLR2H, POM121, POU4F3, PPFIA2, PPM1A, PRB3, PRKRIP1, PSG11,
PSG7, PTCD3, PTPRN2, RAB17, RAD51B, RAD54B, RAPGEF1, RAPGEFL1, RARA, RARS2, RAX, RBM10, RBP4, RGS14, RHBG, RIMS2, RNASEL, RNF208, RNF38, RNF40, RNF6, RPGRIP1L, RPL13, RPL18, RPL8,
RPS3A, RPS6KB1, RRP12, RTF1, RXFP3, SARDH, SCPEP1, SEMA4A, SF3B4, SH2B1, SH2B3, SH3BP4, SIGLEC8, SIPA1L1, SIVA1, SLC1A2, SLC1A5, SLC25A44, SLC2A11, SLC2A9, SLC49A3, SLC4A5, SLC6A1, SLC7A4, SLC9A1,
SMAD5, SMG5, SMIM7, SOD2, SPINT3, ST3GAL2, STAR, STATH, STRADA, SUGP1, SUGP2, SUPT5H, SYT17, TAOK2, TFIP11, TLL1, TLR3, TMEM74B, TNFSF10, TNFSF9, TOP1, TP53I11, TRADD, TRDN, TRIM21,
TRIM26, TRMT9B, TRMU, TRPC2, TRPV5, TSPAN2, TTC38, TTYH1, TUBA8, TUBB2A, TXNL4B, UBA6, UFSP2, UPK3B, WDR62, WIPI2, ZBTB40, ZFC3H1, ZFTA, ZMIZ2, ZNF205-AS1, ZNF391, ZNF576, ZNF771, ZNF778

Down-regulated or lower (300):
SP4, ABCD2, MTCL2, MBNL2, DGUOK, SH3TC2, MYH13, TCF3, MMP24, PCYT1A, OTOF, ELAVL2, NUP88, LZTS3, CPLANE1, PCLAF, MLH1, OR10H3, NR2C1, KNL1, OMD, NTM, SAYSD1, NME1, TYMS,
CPLX2, AASDHPPT, RALGAPA1, GCLM, MST1R, FAM204A, CTRB2, CETN1, NAA80, CDC20, NKTR, GARNL3, GGTLC2, BMPR1B, FOXM1, CDYL, CSNK1G3, RANBP1, RNF24, RCAN3, TPP2, MAGI1, OGG1, POLR1HASP, OR1A1,
CHST10, GDAP1L1, AP4S1, SAMD14, ZFAND3, SLC5A4, MTMR8, KRR1, ACHE, ZMAT4, BLVRA, EFS, HSD17B3, LINC00312, CLN6, ADAMTSL3, SLC25A31, NXN, SLC12A8, HYDIN, PCDHB13, HOXD9, TM2D1, KIR2DS1, DNM1L,
CCNT1, CDK16, EGR4, ATG16L1, CDK13, SQSTM1, UBE4A, MAGEB1, ZNF552, DCTN5, DNM1, SMC1A, CTSW, RPL27, POLR3F, C11orf58, ZNF639, SETMAR, KIF2A, MYO1B, CLIC4, HABP4, PAXIP1, CMA1, SMAD9,
SLC7A2, UBE3B, TRIL, PCNP, GNG10, PRDM5, MYO9A, POU4F2, EDEM3, TMEM222, SLC13A4, BID, DYNC1I2, HAP1, ZNF528, EEF1E1, CEMIP, PTTG3P, RBM12, PIM2, CELA2A, FEZ2, CHRNB3, STRN, TUBB1,
DCAF8, ASIC2, NCAPH2, CDC25A, HMGB1, VAX2, KCNN1, MATN1, RAD51D, FAM149B1, DND1, SLC9A5, EEF1AKMT2, GK2, SLC67A2, INVS, USP5, CAMKMT, TRAFD1, CHTOP, ZNF41, TLX1, RBM15B, DUT, CLDN16,
PSD4, MYD88, TMPRSS2, CYLC2, CARD10, TAS2R16, AP4E1, NFYB, STK25, H2AC4, PMEPA1, R3HDM1, HIVEP1, NSG2, DAPP1, CATSPERG, SLC33A1, ADAM2, GAB1, HOXB6, GCGR, ASB1, WRN, KCNJ1, TNP1,
SLC4A7, RBMS2, GLCE, VPS4A, TRPM2, MXRA5, VRK2, GINS3, TMEM143, MRPL19, ACP1, ACTR1B, TCF20, EFCAB6, OLAH, PGAM2, ADAM17, CKAP5, IRS4, LSS, OR7E19P, PPARG, KIR2DL4, KLF15, KIF2C,
KRT37, CDCA8, SFRP5, PRKACG, RYK, LMAN1, B4GALNT1, ZMYM4, OR1F1, MAPK8, EMID1, ELOVL1, USP49, CAMTA1, WDR11, MT2A, TLCD3A, KIR2DL1, ST3GAL4, MED31, PRY, FANCI, GSTT4, CLUL1, ARHGEF26,
ITGA9, SCLY, EXD3, THY1, LINC00328, FXN, KIF1C, STAMBPL1, POLG, PHACTR4, SEPTIN2, DEPDC1, MROH7, CCDC144A, GEMIN4, ORC2, MNT, TCF7L1, POU3F1, COL14A1, ASCL3, FSCN3, TMEM238L, P2RY10, HERC3,
CUL5, LARGE1, CD247, NRIP2, ROCK2, OTULINL, CHRNE, DDX43, NPC1L1, TYMP, ERC2-IT1, FOLH1, SOS2, DENND6B, IHH, SETD2, MRPS14, HTR1F, CBLN1, SLC8A1, MS4A5, KIDINS220, CORO7, NSD1, IL36RN,
RBBP9, RBFA, CDK2AP1, DICER1, TPM1, NACA2, OR1F2P, MAGED1, CD8B, PREB, MROH9, ACAP1, VBP1, SPAST, PHTF1, CCT6B, NXT2, PHLDA2, NAA38, TGFA, LOC441601, PLEK, PRR34, DOCK5, KRT3

Gene set: PRKAA1 knockdown 96h HA1E
